# BRD-K64642496_-666_MDST8_6.0_h_40.0_um

Organism: Homo sapiens
Source: Harmonizome dataset LINCS L1000 CMAP Signatures of Differentially Expressed Genes for Small Molecules
Set type: small molecule perturbation
Association: gene-small molecule associations by differential expression of gene following small molecule perturbation
Measurement: gene expression by L1000 assay

Increased expression (91):
1060P11.3, AKR1C3, ANKRD36B, ANXA4, ARHGEF2, ASNS, ATF3, AZGP1, BCL11A, BTG3, CAV1, CCNG2, CD200, CD55, CD9, CHI3L1, CLDND1, CLIC4, COL8A2, COXFA4L2, CPB1, CRABP2, CXCL13, DDIT3, DDIT4,
DHRS2, DNAJB9, DSP, EAF2, EIF1, GAS6, GLO1, GPM6B, GRB7, GSDMB, GUSBP11, HERPUD1, HLA-DQA1, HLA-DQB1, HMOX1, HSPA13, IGHM, IGKV4-1, IGL, IGLJ3, IGLL3P, IGLV2-23, IGLV3-19, IRAG2, ITM2C,
JCHAIN, KLK5, KRT81, LRRC15, MAN1A1, MAP7, MTHFD2, MZB1, NDRG1, NFIL3, NPTX2, PAIP1, PERP, PIK3CA, PLS3, PPP1R15A, PPP1R3C, RAI14, RFX5, RGCC, S100A8, SARS1, SCGB1D2, SCGB2A2, SEL1L3,
SLC38A1, ST6GAL1, TES, THBS2, THY1, TPBG, TPD52, TPD52L1, TRIB3, TRIM2, TSPAN13, TSPAN7, VEGFA, XBP1, ZNF586, ZNF91

Decreased expression (70):
- PPIG (peptidylprolyl isomerase G)
- C7 (complement C7)
- GLIPR1 (GLI pathogenesis related 1)
- MT1X (metallothionein 1X)
- CYBB (cytochrome b-245 beta chain)
- CD14 (CD14 molecule)
- CBR3 (carbonyl reductase 3)
- CPVL (carboxypeptidase vitellogenic like)
- CDC25A (cell division cycle 25A)
- ASCL1 (achaete-scute family bHLH transcription factor 1)
- F2R (coagulation factor II thrombin receptor)
- TFPI (tissue factor pathway inhibitor)
- RHOBTB3 (Rho related BTB domain containing 3)
- ALCAM (activated leukocyte cell adhesion molecule)
- STC1 (stanniocalcin 1)
- TGFBR2 (transforming growth factor beta receptor 2)
- DEFB1 (defensin beta 1)
- ARHGEF6 (Rac/Cdc42 guanine nucleotide exchange factor 6)
- KCNJ16 (potassium inwardly rectifying channel subfamily J member 16)
- TENT5A (terminal nucleotidyltransferase 5A)
- NMB (neuromedin B)
- MT1H (metallothionein 1H)
- DDX3Y (DEAD-box helicase 3 Y-linked)
- MAGEA3 (MAGE family member A3)
- IRS2 (insulin receptor substrate 2)
- TCIM (transcriptional and immune response regulator)
- MT2A (metallothionein 2A)
- NR2F2 (nuclear receptor subfamily 2 group F member 2)
- EFNB2 (ephrin B2)
- PUDP (pseudouridine 5'-phosphatase)
- AURKA (aurora kinase A)
- UCP2 (uncoupling protein 2)
- CYTL1 (cytokine like 1)
- ZNF185 (zinc finger protein 185 with LIM domain)
- HOXC6 (homeobox C6)
- GPX3 (glutathione peroxidase 3)
- JADE1 (jade family PHD finger 1)
- KLK11 (kallikrein related peptidase 11)
- BASP1 (brain abundant membrane attached signal protein 1)
- PDZK1 (PDZ domain containing 1)
- PEBP1 (phosphatidylethanolamine binding protein 1)
- EHD1 (EH domain containing 1)
- NFIB (nuclear factor I B)
- GADD45B (growth arrest and DNA damage inducible beta)
- F3 (coagulation factor III, tissue factor)
- BAD (BCL2 associated agonist of cell death)
- GATM (glycine amidinotransferase)
- RGS4 (regulator of G protein signaling 4)
- TLR4 (toll like receptor 4)
- VCAN (versican)
- DCXR (dicarbonyl and L-xylulose reductase)
- CDKN1B (cyclin dependent kinase inhibitor 1B)
- BST2 (bone marrow stromal cell antigen 2)
- CD93 (CD93 molecule)
- DLC1 (DLC1 Rho GTPase activating protein)
- TCN1 (transcobalamin 1)
- CDH2 (cadherin 2)
- G0S2 (G0/G1 switch 2)
- PLK1 (polo like kinase 1)
- TGOLN2 (trans-golgi network protein 2)
- YTHDF1 (YTH N6-methyladenosine RNA binding protein F1)
- DKK1 (dickkopf Wnt signaling pathway inhibitor 1)
- HS3ST1 (heparan sulfate-glucosamine 3-sulfotransferase 1)
- ABHD2 (abhydrolase domain containing 2, acylglycerol lipase)
- NMT2 (N-myristoyltransferase 2)
- FERMT2 (FERM domain containing kindlin 2)
- CCND1 (cyclin D1)
- CDCA4 (cell division cycle associated 4)
- LRRN3 (leucine rich repeat neuronal 3)
- CHPT1 (choline phosphotransferase 1)
